Organism: Homo sapiens
Source: Harmonizome dataset NIBR DRUG-seq U2OS MoA Box Gene Expression Profiles
Set type: drug perturbation
Association: gene-drug perturbation associations by differential expression of gene following drug perturbation
Measurement: gene expression by RNA-seq

Increased expression (1):
RNF181

Decreased expression (2):
- CDK9 (cyclin dependent kinase 9)
- MRPL45 (mitochondrial ribosomal protein L45)

Gene set: CB-03-EP53_0.01uM
Dose=0.01uM, 1-(2-Chlorophenyl)biguanide, 5-HT3 receptor agonist targeting HTR3B, HTR3C, HTR3D, HTR3E (Novartis, 29669)
Link: https://pubchem.ncbi.nlm.nih.gov/compound/29669
